# CPC006 VCAP 6H-tamoxifen citrate-28.39

Organism: Homo sapiens
Source: Enrichr library LINCS L1000 Chem Pert
Set type: genes differentially expressed after treatment with a drug or compound
Resource: https://clue.io/

Up-regulated or higher (43):
- ABI2 (abl interactor 2)
- ABL1 (ABL proto-oncogene 1, non-receptor tyrosine kinase)
- ACSF2 (acyl-CoA synthetase family member 2)
- ADH5 (alcohol dehydrogenase 5 (class III), chi polypeptide)
- AKR1C3 (aldo-keto reductase family 1 member C3)
- APOE (apolipoprotein E)
- ARHGAP28 (Rho GTPase activating protein 28)
- BATF (basic leucine zipper ATF-like transcription factor)
- C19orf53 (chromosome 19 open reading frame 53)
- C6orf47 (chromosome 6 open reading frame 47)
- CA12 (carbonic anhydrase 12)
- CACYBP (calcyclin binding protein)
- CBFA2T2 (CBFA2/RUNX1 partner transcriptional co-repressor 2)
- CDC14B (cell division cycle 14B)
- CDC20 (cell division cycle 20)
- CFAP45 (cilia and flagella associated protein 45)
- CHRDL1 (chordin like 1)
- CIZ1 (CDKN1A interacting zinc finger protein 1)
- CLCN7 (Cl-/H+ antiporter 7)
- CLPX (caseinolytic mitochondrial matrix peptidase chaperone subunit X)
- CLTA (clathrin light chain A)
- COL1A1 (collagen type I alpha 1 chain)
- CPNE1 (copine 1)
- CRISP1 (cysteine rich secretory protein 1)
- CTF1 (cardiotrophin 1)
- CTTN (cortactin)
- CUL4B (cullin 4B)
- DLGAP1 (DLG associated protein 1)
- DLGAP4 (DLG associated protein 4)
- DNAJC9 (DnaJ heat shock protein family (Hsp40) member C9)
- DSG2 (desmoglein 2)
- EP400 (E1A binding protein p400)
- EPPK1 (epiplakin 1)
- FERMT2 (FERM domain containing kindlin 2)
- G3BP2 (G3BP stress granule assembly factor 2)
- GMNN (geminin DNA replication inhibitor)
- GNB5 (G protein subunit beta 5)
- HK2 (hexokinase 2)
- KAT2B (lysine acetyltransferase 2B)
- NAXD (NAD(P)HX dehydratase)
- NOTCH1 (notch receptor 1)
- SPP1 (secreted phosphoprotein 1)
- XYLB (xylulokinase)

Down-regulated or lower (24):
ABCC8 KAT7 CDC14B PRY SNHG20 KCNJ16 MAP4K5 AGPAT1 TERF2IP ID4 ABCC6 ENPP1 CPNE6 HADHA BNC2 ELOVL1 CEACAM5 DKFZP434A062 ATP2A3 NR2E3 ATN1 PNOC HUS1 ABHD2
